Organism: Homo sapiens
Source: Enrichr library LINCS L1000 Chem Pert
Set type: genes differentially expressed after treatment with a drug or compound
Resource: https://clue.io/

Up-regulated or higher (34):
ALOX5AP ATP5F1D BNIP3 COL4A3 CRTAP CYCS DKK3 DLEC1 DTNA DTX2 ERVMER34-1 EZH2 HAVCR1 IFNA14 IL12A IMPDH1 KCNQ2 KDM4A KLK13 MAP4K1 MFSD1 NENF NPEPL1 NTRK2 OR10J1
RGS9 RPA1 RREB1 SLC27A3 SMC3 TAF6 TCF3 TSKU TXNRD1

Down-regulated or lower (19):
- ADD3 (adducin 3)
- COG7 (component of oligomeric golgi complex 7)
- CREBBP (CREB binding lysine acetyltransferase)
- BCAT1 (branched chain amino acid transaminase 1)
- AKT1 (AKT serine/threonine kinase 1)
- SKIC2 (SKI2 subunit of superkiller complex)
- ERAP1 (endoplasmic reticulum aminopeptidase 1)
- APOB (apolipoprotein B)
- BNC2 (basonuclin zinc finger protein 2)
- ARAP2 (ArfGAP with RhoGAP domain, ankyrin repeat and PH domain 2)
- ARL4C (ARF like GTPase 4C)
- CHD3 (chromodomain helicase DNA binding protein 3)
- CGGBP1 (CGG triplet repeat binding protein 1)
- GREM2 (gremlin 2, DAN family BMP antagonist)
- CPSF6 (cleavage and polyadenylation specific factor 6)
- BTRC (beta-transducin repeat containing E3 ubiquitin protein ligase)
- DSP (desmoplakin)
- ELK4 (ETS transcription factor ELK4)
- ANKMY1 (ankyrin repeat and MYND domain containing 1)

Gene set: CPC007 VCAP 6H-ncgc00184713-01-10.0
